Bendamustine_NCI-H2122
Homo sapiens, Harmonizome dataset Tahoe Therapeutics Tahoe 100M Perturbation Atlas

Bendamustine perturbation in NCI-H2122 cell line (Tahoe Therapeutics)

Set type: drug perturbation
Association: gene-drug perturbation associations by differential expression of gene following drug perturbation
Measurement: gene expression by RNA-seq

Increased expression (100):
- MAP4K4 (mitogen-activated protein kinase kinase kinase kinase 4)
- MDM2 (MDM2 proto-oncogene)
- B4GALT5 (beta-1,4-galactosyltransferase 5)
- ERO1A (endoplasmic reticulum oxidoreductase 1 alpha)
- FAM13A (family with sequence similarity 13 member A)
- NAMPT (nicotinamide phosphoribosyltransferase)
- ELL2 (elongation factor for RNA polymerase II 2)
- UGCG (UDP-glucose ceramide glucosyltransferase)
- OASL (2'-5'-oligoadenylate synthetase like)
- KRT17 (keratin 17)
- USP3 (ubiquitin specific peptidase 3)
- NPTN (neuroplastin)
- KMT2E (lysine methyltransferase 2E (inactive))
- HSP90B1 (heat shock protein 90 beta family member 1)
- PCBP2 (poly(rC) binding protein 2)
- TSC22D2 (TSC22 domain family member 2)
- RBM39 (RNA binding motif protein 39)
- SEMA4B (semaphorin 4B)
- KDM6A (lysine demethylase 6A)
- DYRK1A (dual specificity tyrosine phosphorylation regulated kinase 1A)
- ZC3HAV1 (zinc finger CCCH-type containing, antiviral 1)
- UBE2D3 (ubiquitin conjugating enzyme E2 D3)
- DENND4C (DENN domain containing 4C)
- RBFOX2 (RNA binding fox-1 homolog 2)
- PLAU (plasminogen activator, urokinase)
- RNF145 (ring finger protein 145)
- ADM (adrenomedullin)
- HOOK2 (hook microtubule tethering protein 2)
- UBAP2L (ubiquitin associated protein 2 like)
- STC1 (stanniocalcin 1)
- RBPJ (recombination signal binding protein for immunoglobulin kappa J region)
- RAB8B (RAB8B, member RAS oncogene family)
- HNRNPDL (heterogeneous nuclear ribonucleoprotein D like)
- ROBO2 (roundabout guidance receptor 2)
- HNRNPK (heterogeneous nuclear ribonucleoprotein K)
- ANKRD37 (ankyrin repeat domain 37)
- ERRFI1 (ERBB receptor feedback inhibitor 1)
- DAAM1 (dishevelled associated activator of morphogenesis 1)
- ITGA5 (integrin subunit alpha 5)
- PTBP3 (polypyrimidine tract binding protein 3)
- FNBP1L (formin binding protein 1 like)
- PPP1R12A (protein phosphatase 1 regulatory subunit 12A)
- MIER1 (MIER1 transcriptional regulator)
- PGK1 (phosphoglycerate kinase 1)
- ZNF292 (zinc finger protein 292)
- CCNY (cyclin Y)
- REPS1 (RALBP1 associated Eps domain containing 1)
- IRS2 (insulin receptor substrate 2)
- ENO1 (enolase 1)
- ERC2 (ELKS/RAB6-interacting/CAST family member 2)
- DTNA (dystrobrevin alpha)
- PPP2R5E (protein phosphatase 2 regulatory subunit B'epsilon)
- ADAM9 (ADAM metallopeptidase domain 9)
- P4HA1 (prolyl 4-hydroxylase subunit alpha 1)
- ARIH1 (ariadne RBR E3 ubiquitin protein ligase 1)
- KDM5B (lysine demethylase 5B)
- MTUS1 (microtubule associated scaffold protein 1)
- FHIP1A (FHF complex subunit HOOK interacting protein 1A)
- SEMA3A (semaphorin 3A)
- DHX15 (DEAH-box helicase 15)
- TOP1 (DNA topoisomerase I)
- TUFT1 (tuftelin 1)
- OGA (O-GlcNAcase)
- NKD1 (NKD inhibitor of Wnt signaling pathway 1)
- WDFY3 (WD repeat and FYVE domain containing 3)
- RPS6KC1 (ribosomal protein S6 kinase C1)
- RYBP (RING1 and YY1 binding protein)
- TOP2A (DNA topoisomerase II alpha)
- SAR1A (secretion associated Ras related GTPase 1A)
- MYO10 (myosin X)
- ATP13A3 (ATPase 13A3)
- HNRNPA1 (heterogeneous nuclear ribonucleoprotein A1)
- SLK (STE20 like kinase)
- PTMA (prothymosin alpha)
- TNKS (tankyrase)
- PJA2 (praja ring finger ubiquitin ligase 2)
- MAP2K1 (mitogen-activated protein kinase kinase 1)
- DOCK4 (dedicator of cytokinesis 4)
- CDC73 (cell division cycle 73)
- LCOR (ligand dependent nuclear receptor corepressor)
- AFF4 (ALF transcription elongation factor 4)
- ATG14 (autophagy related 14)
- TPM3 (tropomyosin 3)
- MARCHF6 (membrane associated ring-CH-type finger 6)
- STRN3 (striatin 3)
- RAB1A (RAB1A, member RAS oncogene family)
- SYT1 (synaptotagmin 1)
- EGLN3 (egl-9 family hypoxia inducible factor 3)
- HNRNPD (heterogeneous nuclear ribonucleoprotein D)
- GPBP1 (GC-rich promoter binding protein 1)
- SLC2A3 (solute carrier family 2 member 3)
- KDM3A (lysine demethylase 3A)
- MINDY2 (MINDY lysine 48 deubiquitinase 2)
- SETX (senataxin)
- HILPDA (hypoxia inducible lipid droplet associated)
- POLR2A (RNA polymerase II subunit A)
- HLA-A (major histocompatibility complex, class I, A)
- PHF3 (PHD finger protein 3)
- MAP4K5 (mitogen-activated protein kinase kinase kinase kinase 5)
- PLAUR (plasminogen activator, urokinase receptor)

Decreased expression (100):
- ITGA2 (integrin subunit alpha 2)
- GAPDH (glyceraldehyde-3-phosphate dehydrogenase)
- MYO1E (myosin IE)
- LMO7 (LIM domain 7)
- IGF2 (insulin like growth factor 2)
- PDE4D (phosphodiesterase 4D)
- MT2A (metallothionein 2A)
- HSP90AA1 (heat shock protein 90 alpha family class A member 1)
- FTL (ferritin light chain)
- BACE2 (beta-secretase 2)
- SEMA3C (semaphorin 3C)
- SVIL (supervillin)
- IMMP2L (inner mitochondrial membrane peptidase subunit 2)
- IGFBP3 (insulin like growth factor binding protein 3)
- EXT1 (exostosin glycosyltransferase 1)
- AGAP1 (ArfGAP with GTPase domain, ankyrin repeat and PH domain 1)
- EFNA5 (ephrin A5)
- SERPINE1 (serpin family E member 1)
- SMYD3 (SET and MYND domain containing 3)
- ASPH (aspartate beta-hydroxylase)
- FBXO11 (F-box protein 11)
- GBE1 (1,4-alpha-glucan branching enzyme 1)
- CMIP (c-Maf inducing protein)
- FBF1 (Fas binding factor 1)
- RPS16 (ribosomal protein S16)
- ANXA2 (annexin A2)
- MACF1 (microtubule actin crosslinking factor 1)
- ZBTB20 (zinc finger and BTB domain containing 20)
- LPP (LIM domain containing preferred translocation partner in lipoma)
- DLG1 (discs large MAGUK scaffold protein 1)
- PABPC1 (poly(A) binding protein cytoplasmic 1)
- AHNAK (AHNAK nucleoprotein)
- VIM (vimentin)
- TXNRD1 (thioredoxin reductase 1)
- ZMYND8 (zinc finger MYND-type containing 8)
- RBM47 (RNA binding motif protein 47)
- RNF213 (ring finger protein 213)
- LAMC2 (laminin subunit gamma 2)
- RAD51B (RAD51 paralog B)
- GLIS3 (GLIS family zinc finger 3)
- NAP1L1 (nucleosome assembly protein 1 like 1)
- SERPINA1 (serpin family A member 1)
- PTPN12 (protein tyrosine phosphatase non-receptor type 12)
- GPC6 (glypican 6)
- GCC2 (GRIP and coiled-coil domain containing 2)
- SLC38A1 (solute carrier family 38 member 1)
- LAMB3 (laminin subunit beta 3)
- FN1 (fibronectin 1)
- MBD5 (methyl-CpG binding domain protein 5)
- SAMD4A (sterile alpha motif domain containing 4A)
- CRIM1 (cysteine rich transmembrane BMP regulator 1)
- KATNBL1 (katanin regulatory subunit B1 like 1)
- LOXL2 (lysyl oxidase like 2)
- PATJ (PATJ crumbs cell polarity complex component)
- RERE (arginine-glutamic acid dipeptide repeats)
- NALF1 (NALCN channel auxiliary factor 1)
- BRIP1 (BRCA1 interacting DNA helicase 1)
- LIMCH1 (LIM and calponin homology domains 1)
- POTEF (POTE ankyrin domain family member F)
- ARHGAP32 (Rho GTPase activating protein 32)
- OSMR (oncostatin M receptor)
- YWHAZ (tyrosine 3-monooxygenase/tryptophan 5-monooxygenase activation protein zeta)
- NF1 (neurofibromin 1)
- KYNU (kynureninase)
- VCL (vinculin)
- AKAP9 (A-kinase anchoring protein 9)
- IGF1R (insulin like growth factor 1 receptor)
- CEACAM6 (CEA cell adhesion molecule 6)
- INPP4B (inositol polyphosphate-4-phosphatase type II B)
- ATOSA (atos homolog A)
- BAIAP2L1 (BAR/IMD domain containing adaptor protein 2 like 1)
- ALCAM (activated leukocyte cell adhesion molecule)
- ASH1L (ASH1 like histone lysine methyltransferase)
- TAS2R14 (taste 2 receptor member 14)
- CD44 (CD44 molecule (IN blood group))
- MYOF (myoferlin)
- ZNF638 (zinc finger protein 638)
- SEMA5A (semaphorin 5A)
- AKAP13 (A-kinase anchoring protein 13)
- PARP14 (poly(ADP-ribose) polymerase family member 14)
- TM4SF1 (transmembrane 4 L six family member 1)
- BBX (BBX high mobility group box domain containing)
- ZFAND3 (zinc finger AN1-type containing 3)
- S100A10 (S100 calcium binding protein A10)
- SLC39A11 (solute carrier family 39 member 11)
- PITPNC1 (phosphatidylinositol transfer protein cytoplasmic 1)
- FLNB (filamin B)
- RBMS3 (RNA binding motif single stranded interacting protein 3)
- JMJD1C (jumonji domain containing 1C)
- RAB7A (RAB7A, member RAS oncogene family)
- PHLDB2 (pleckstrin homology like domain family B member 2)
- AK1 (adenylate kinase 1)
- ACTG1 (actin gamma 1)
- SUPT3H (SPT3 homolog, SAGA and STAGA complex component)
- RPS6 (ribosomal protein S6)
- CUX1 (cut like homeobox 1)
- MAST4 (microtubule associated serine/threonine kinase family member 4)
- ASAP1 (ArfGAP with SH3 domain, ankyrin repeat and PH domain 1)
- ANTXR2 (ANTXR cell adhesion molecule 2)
- BMAL2 (basic helix-loop-helix ARNT like 2)
